Nor-Binaltorphimine
Homo sapiens, Enrichr library LINCS L1000 Chem Pert Consensus Sigs

Set type: genes differentially expressed after treatment with a drug or compound
Resource: https://maayanlab.cloud/sigcom-lincs/#/Download

Up-regulated or higher (245):
CRLF1, CADM1, ARFIP1, HSP90AA1, ACOX1, BGN, TM4SF4, PAPSS1, KRT7, CTSS, FIS1, WDR7, CXCL10, ANOS1, PBX1, MYL1, TGFB2, ST6GALNAC5, TCIM, PDGFC, FOXG1, MYOZ2, TK1, GTF3A, PGAM1,
ARPP19, NSL1, CYP4B1, AMIGO2, CYCS, NAT9, RPL10, YME1L1, DOCK4, CNOT4, ARHGDIA, SMYD2, MRPL15, CNPY3, FURIN, F5, PLTP, SUSD4, FXR1, PBK, JAG1, VSIG4, RNH1, IKBKE, OAS2,
SLC7A7, VPS72, G3BP1, ARPC5, NCALD, CDCA3, SQSTM1, LIF, HMGCS2, EN1, MAP7, GRB2, BPHL, GPRC5A, JPT1, EIF3H, MRPS7, LTBP2, PTMS, ID1, TCAF1, NT5DC2, VAPA, PGGHG, CLU,
MICAL2, ATP5MC1, XAF1, EFHD1, CALR, ANXA10, KIF20A, MMD, GABRA5, TGFBI, SULF1, RAB20, TULP4, MAGEA4, DCAF6, E2F2, PKIA, IFI6, COL5A2, TXNDC9, CXCL5, PTK2, FSCN1, LY75, IFI44L,
RRAS, IFI44, CA3, MARCO, COLEC12, HLA-DQA1, MAGEA1, GABRE, CD59, OXA1L, PRELP, RAB11FIP1, PRAME, DRC9, HSPH1, LIMCH1, FBLN5, NDUFB5, TTN, WIF1, HOXC6, ARF3, GGA3, TBX3, CFH,
SGCB, MINK1, TREM1, TRPS1, NFAT5, CCR1, CCL8, SIK1, NPR3, TESC, TM4SF1, IL1R1, NQO1, PFN2, DNAJB9, ISG15, SYNGR2, OAS1, DIO1, HOXC10, RAB2A, MMP9, AQP4, NFATC3, VCP,
PCLO, SCGB1A1, FOCAD, RFTN1, STX1A, SND1, COMP, MRPL3, PLSCR3, PON3, RBL1, SULT1C2, PCNA, MECOM, AGRN, C1GALT1C1, NGRN, CCND2, CRIP2, KRT23, HSPA8, NUP85, PTGS2, CP, HMMR,
MX1, LMCD1, LAMP3, CXCR5, NEDD9, HSPA1A, TPD52, TLR5, MYL2, MYBPC1, LRRN3, HOXD3, TSPAN6, PFKM, FRMD4B, LMO4, TDO2, ZC2HC1A, ALOX5, APLNR, ID3, CTSC, STX10, NAGK, MX2,
CYP26B1, MYRF, MRPS16, VPS28, VTCN1, PMEPA1, ENC1, TCF4, MRTFB, SSX1, SEMA3C, LMO3, RNF5, FRY, IARS2, COPA, EIF4G1, NCAPD2, ENO3, GATA6, SMARCA1, COG5, ARF1, EFEMP1, MGP,
DAPK1, MAGEA12, TNNI2, PDGFRA, PALLD, EIF2AK1, IFIT1, DSE, ARHGAP29, SLC1A1, SNX11, GFAP, CSF2RB, UFC1, CXCL11, CRIP1, TDP2, ABLIM1, GRIA2, UPK1B

Down-regulated or lower (249):
PTPRE PNMA1 CXCL14 OAT SLC22A4 CRY1 CEACAM7 GCNT1 CMAS S100A7 CA2 AGT KRT15 FLT3 MT1HL1 PDZK1IP1 ACTG2 GDF15 SERPINF1 MPO RBP1 COL6A2 FAM13B ETS1 LCN2
ZW10 FAM149A RNASET2 OLFM4 APOD KMT2A FGB NPTX2 FADS2 SEC62 SERINC5 CEACAM5 S100A8 POLR2I LMOD1 NEFH PSAP DLK1 DIXDC1 HSD11B1 AMD1 GPM6B ZFP36L1 F3 TYROBP
LSM5 PLBD1 LXN RUNX1 WASHC4 MT2A SPON2 MGLL RCN1 AZGP1 MMP7 SLC7A11 NEFM FZD5 CAST SC5D ATAD2B PITPNC1 ATP2A3 HIPK1 MT1F PPP1R16B TSPYL5 HMGCS1 SRD5A1
DUSP1 RNF130 RARRES2 MTERF3 AHNAK2 LYZ PCP4 RASGRP2 MT1G TRIB2 RYBP DPP4 KRT19 JCHAIN MTCL1 SPINT1 PLAT LEFTY1 STK39 AQP3 SPRY1 CTSG BEX1 S100A12 MLXIP
MFAP3L CDH1 P2RX1 CREBZF SPINK5 TMEM158 RRAGC AGO2 PCDH9 ACAP2 HS2ST1 CD36 PUF60 TNS1 SPINK2 S100A9 CPA3 TGFA SALL1 CLEC11A EIF2AK3 KRT14 GAL SCG2 PLAC8
PDGFD PRKAR2B AHSP PRUNE2 LTF OXTR SLC7A5 NDRG1 MTRR CRYBG1 XYLT1 CDC42EP3 REG3A RGS5 ERP29 LST1 MT1X SERPINA1 TTC39A TFF1 GREB1 CNN1 LMO2 NSDHL AKAP8
SORBS1 PDZK1 PKP2 GREM1 DEFB1 P3H2 KCNJ16 SLC22A5 SDC1 CFB ANGPTL2 COL14A1 TPBG APPL2 HBD SINHCAF RHOBTB3 BHMT2 HSPA13 QPRT GRWD1 SEZ6L2 FBLN1 NMU TARP
SLC30A1 ZNF91 MYB MATN2 DACH1 DHRS9 TMEM176B AVL9 PPL NKG7 OGN AOC1 RNF103 TRAF3IP2 SLC39A8 PRDX2 ZG16 PLEKHA5 MKNK2 REG1A EIF4E CXCL12 VCAN YARS2 EDEM1
RET SCNN1A SLC4A4 CRISPLD2 HSPB8 DNTT HLA-C TM9SF3 TUBB6 ALDH1A2 MAP1LC3B G0S2 CALML3 INSR GPER1 LMNB1 ZNF43 ARMCX1 PTGER4 QPCT KANK1 FADS1 SERPINB2 HBB MT1E
S100P HIP1R NID1 MAOB AREG MT1H LPIN1 CASP1 SCG5 MINPP1 FADS3 CD177 ADGRG2 AZU1 CX3CR1 CHAC1 SEMA4D FGG TACSTD2 ASS1 MT1M CD99 PBLD PLK2
